Skeletal Wildtype Bcatm Bcat2 GSE68915 1
Mus musculus, Enrichr library RNAseq Automatic GEO Signatures Mouse

Study: GSE68915
Set type: genes differentially expressed between conditions of a GEO RNA-seq study

Up-regulated or higher (250):
4930522L14Rik, 9130401M01Rik, 9430038I01Rik, Abi1, Acsl4, Adam10, Akirin2, Ankrd29, Ankrd37, Arb2a, Arhgap42, Atp6ap2, Atp6v0a4, Bccip, Bmi1, Bola2, C1qtnf4, Calcrl, Calhm5, Casp8ap2, Cbll1, Ccz1, Cd63, Cdc50a, Cdh19,
Cebpd, Cenpq, Cenpw, Cgref1, Chmp2b, Cited2, Clec1a, Cln8, Cntf, Cops9, Cpsf6, Csgalnact2, Ctxn3, Cyb5r4, Ddit4, Ddit4l, Ddx3x, Dek, Dpm3, Dr1, Dsel, Dusp28, Eda2r, Eef1akmt2, Eef1b2,
Enox2, Erdr1x, Exosc3, Fam180a, Fau, Fbxl3, Fbxo30, Fcho2, Fgf7, Fgl2, Foxn2, Fscn2, Gadd45g, Gatm, Gfra1, Gm10177, Gm10275, Gm10288, Gm11249, Gm13622, Gm13981, Gm14322, Gm14494, Gm15446, Gm15500,
Gm4724, Gm5148, Gm5805, Gnat1, Gnptg, Golph3l, Gpm6b, Hint1, Hmgb1, Hnrnpa0, Hs6st2, Htra4, Hypk, Ier3ip1, Inmt, Inpp4b, Itgb8, Klf10, Klhl7, Lamp2, Larp6, Lepr, Lox, Lrif1, Lsm5,
Lyset, Lysmd3, Magoh, Mal, Marchf7, Med31, Mex3c, Mindy4, Mrgprb1, Mrpl57, Mrps24, Msh4, mt-Nd3, Myl4, Naa30, Nadk2, Ncmap, Ncoa7, Ndrg1, Ndufaf8, Ninj1, Nip7, Nme3, Nox4, Npm3,
Nsa2, Nsun3, Nudcd2, Omd, Orc4, Otulin, Papolg, Pdcd5, Pdcd5-ps, Pdlim2, Pfkfb3, Phip, Plac9, Pllp, Plp1, Polr1f, Pp2d1, Mbp, Prkn, Ptges3, Ptgfr, Rab20, Rabac1, Retreg1, Rfc5,
Rlig1, Rnf128, Rnf13, Rnf138, Rnpc3, Ro60, Romo1, Rora, Rpl11, Rpl15-ps5, Rpl22, Rpl31-ps8, Rpl34, Rpl35a, Rpl36-ps12, Rpl37, Rpl39, Rpl39-ps1, Rpl41, Rplp1, Rps14, Rps15, Rps20, Rps21, Rps23,
Rps27, Rps27rt, Rps7, Rps7-ps3, Rpsa-ps10, S100a4, S100b, Samtor, Sap30, Sat1, Sdf2l1, Sema3c, Sema3d, Sergef, Set, Spp1, Slc12a2, Slc43a1, Smco3, Snhg16, Snrpe, Socs6, Sostdc1, Sp3, Sp4,
Spdya, Spsb3, Spty2d1, Srp19, Srsf7, Stam, Stk26, Strit1, Svbp, Syncrip, Tbc1d15, Tex30, Tgfbr1, Tlr4, Tma7, Tmed7, Tmem106b, Tmem141, Tmf1, Tomm20, Trim6, Trnau1ap, Trp53inp1, Tspan8, Uchl3,
Ugt8a, Usp1, Wapl, Yy1, Yy2, Zbtb33, Zfand5, Zfp101, Zfp119a, Zfp120, Zfp472, Zfp518a, Zfp58, Zfp712, Zfp729a, Zfp758, Zfp85, Zfp868, Zfp874a, Zfp874b, Zfp953, Zfp958, Zfp960, Zfp968-ps, Zic1

Down-regulated or lower (250):
2610005L07Rik, Abcd1, Abhd11, Abl1, Ablim3, AC152063.15, Ace, Acrbp, Acsf3, Actc1, Adamts12, Adamts15, Adamts2, Adamts7, Adgra2, Adgre5, Adgrf5, Adgrg1, Afg3l2, Aldh4a1, Alg2, Als2cl, Ankrd52, Anxa11, Anxa6,
Arap3, Arhgef15, Arhgef7, Atn1, Bace1, Baz1b, Bcat2, Bltp2, C1qtnf6, Cacna1c, Carm1, Cd276, Cd93, Cdc42bpb, Cdh23, Cdh5, Chd4, Ciz1, Cln6, Cmklr1, Coa5, Col15a1, Col20a1, Col4a1, Col4a2,
Col5a1, Col5a3, Col6a1, Col6a2, Coq5, Cpxm1, Cs, Ctr9, D2hgdh, Dab2ip, Dcbld2, Dhdh, Dnmt3a, Dstyk, Dusp16, Dusp8, Dync1h1, Eif4a-ps4, Eln, Elp2, Eng, Epb41, Ergic1, Exd2, Extl3,
Fam177a2, Fam234a, Fam53b, Fbf1, Flot2, Gfm1, Gja5, Gm10052, Gm10364, Gm12091, Gm12537, Gm17538, Gm28043, Gm6136, Gm9531, Gm9762, Gpr17, Gsta4, Gtpbp2, Gys1, H2bc21, Hadha, Hcn2, Hdlbp, Helz2,
Heyl, Hspa12b, Hspg2, Ifit3b, Inppl1, Ipo9, Itpkb, Ivd, Jarid2, Kank2, Kcnc1, Kcnc3, Kcnh2, Kcnj11, Kcnq4, Kcp, Kdr, Lamc1, Ldhd, Ldlrad4, Lims2, Lrch4, Lrrc38, Ltbp4, Mapre2,
Mark2, Mast2, Mavs, Mdga1, Mecom, Mest, Mllt1, Mlxipl, Mmab, Mmrn2, Mrtfa, Mtus1, Mtx3, Myadm, Myh10, Myom2, Naa60, Nanp, Ndufa10, Nedd4l, Nes, Nherf2, Nid1, Nlrx1, Nol4l,
Nol6, Nomo1, Notch3, Notch4, Obsl1, Oplah, Osgin1, P2ry2, Padi2, Pakap, Palmd, Parp16, Pax7, Pde4a, Pdgfrb, Pdss2, Pdzd7, Pear1, Phldb1, Phlpp2, Pip5k1c, Plcd4, Pld2, Plk2, Plxna1,
Plxnd1, Pnpla6, Podn, Podxl, Ppp4r1l-ps, Prag1, Prkaca, Prkcg, Prnp, Ptges3-ps, Qrsl1, Rasip1, Rbm20, Rbm28, Rbm6, Ret, Rfng, Rftn1, Rhbdl3, Ripor1, Rnft2, Robo4, Rps6ka1, Rps6kc1, Rtn4ip1,
S1pr3, Sbk1, Sbk2, Sdc3, Sh3pxd2b, Slc41a3, Slc7a8, Slfn5, Slit1, Smad3, Smarcc1, Sorbs1, Sox13, Sox18, Sox7, Sparcl1, Srp54a, Stard9, Stx17, Stxbp1, Sugp2, Sypl2, Taco1, Tbx4, Thada,
Thbs3, Tie1, Tkfc, Tlcd3b, Tmem143, Tnk2, Tnxb, Top1mt, Tpm2, Trak1, Trib1, Tufm, Twnk, Utp4, Vars2, Vcl, Vps52, Vwa8, Zbed3, Zcchc3, Zfp335, Zfta, Zhx3, Zmym3, Znfx1
